# CPC013 NPC 24H-hy-50877-10.0

Organism: Homo sapiens
Source: Enrichr library LINCS L1000 Chem Pert
Set type: genes differentially expressed after treatment with a drug or compound
Resource: https://clue.io/

Up-regulated or higher (35):
- CLEC16A (C-type lectin domain containing 16A)
- HUS1 (HUS1 checkpoint clamp component)
- SERPINB13 (serpin family B member 13)
- CTSE (cathepsin E)
- PRX (periaxin)
- CDC42 (cell division cycle 42)
- SLC27A3 (solute carrier family 27 member 3)
- MPZL1 (myelin protein zero like 1)
- GMNN (geminin DNA replication inhibitor)
- TJAP1 (tight junction associated protein 1)
- DIPK2B (divergent protein kinase domain 2B)
- CD4 (CD4 molecule)
- CYP1A2 (cytochrome P450 family 1 subfamily A member 2)
- RB1 (RB transcriptional corepressor 1)
- SNHG20 (small nucleolar RNA host gene 20)
- PGRMC1 (progesterone receptor membrane component 1)
- ABI2 (abl interactor 2)
- ITGBL1 (integrin subunit beta like 1)
- INF2 (inverted formin 2)
- ARHGEF10 (Rho guanine nucleotide exchange factor 10)
- CDH3 (cadherin 3)
- RBKS (ribokinase)
- SPICE1 (spindle and centriole associated protein 1)
- DNAJB2 (DnaJ heat shock protein family (Hsp40) member B2)
- FOXM1 (forkhead box M1)
- KIF18B (kinesin family member 18B)
- PHKA1 (phosphorylase kinase regulatory subunit alpha 1)
- ASPN (asporin)
- ASB4 (ankyrin repeat and SOCS box containing 4)
- FSD1 (fibronectin type III and SPRY domain containing 1)
- TG (thyroglobulin)
- PTPN21 (protein tyrosine phosphatase non-receptor type 21)
- CYP2E1 (cytochrome P450 family 2 subfamily E member 1)
- MVB12B (multivesicular body subunit 12B)
- ULK2 (unc-51 like autophagy activating kinase 2)

Down-regulated or lower (43):
FOS HMGCS1 ADCY2 ST3GAL6 CASP3 CCT8L2 FOXO3 REX1BD CALM3 ADAMTS2 NR2F6 TSPAN4 SNX7 CAPRIN2 ATF7IP UTP14A RARB COASY ABCD1 GYG2 ANXA11 NTRK2 CEP83 ATXN7L1 GLP2R
GCAT PNLIPRP2 CDC45 DYNC2LI1 CEACAM5 FAS BCLAF1 SMC4 CPS1 PIN1 ARHGAP25 RETREG2 LBR DPY19L2P2 ATN1 HNRNPL ADAR DNPH1
